Gene list: PRKAA2
Species: Homo sapiens
Database: Enrichr library LINCS L1000 CRISPR KO Consensus Sigs
Set type: genes differentially expressed after knockdown, knockout, mutation or overexpression of the named gene
Resource: https://maayanlab.cloud/sigcom-lincs/#/Download

Up-regulated or higher (248):
ACAA1, ACAA2, ACAT1, ACAT2, ACTA2, ACVR1B, ADGRF5, ADIRF, ADM, ALDH1A1, ALDH2, ALDH8A1, ANXA5, APOD, AQP1, AQP3, ARMCX1, ARMCX2, ASPA, ATP10A, ATP8B1, BAG3, BBOX1, BEX4, BFAR,
BGN, BHMT, BICC1, BMP4, C1QB, C1S, CA2, CALML3, CALML5, CCDC198, CCL2, CCN2, CCP110, CD163, CD34, CD58, CDH13, CDKN1A, CDS2, CFH, CHPT1, CLDN10, CLEC3B, COBLL1, COL11A1,
COX7A1, COXFA4L2, CRIP1, CRP, CRYAB, CXCL12, CXCL14, CXCL9, CYP26B1, CYTL1, DAB2, DAXX, DDT, DDX21, DERA, DKK1, DNAJA3, DNAJB1, DPYS, DRAM1, DSG1, DUSP3, ECM1, EEF1A2, EIF5B,
ELF5, ELOVL1, EZR, FABP4, FABP5, FAM222B, FAR2, FARP1, FBXO2, FHL1, FKBP1B, FKBP4, FLT1, FN1, FOLR1, FRZB, FXYD2, G0S2, GAL, GBA3, GGH, GLYAT, GNE, GNPTAB, GPI,
GPX3, GPX7, GRB14, GRB7, GSTA1, GSTP1, HACD2, HAVCR1, HEY1, HLA-DQB2, HMOX2, HS2ST1, HSD17B2, HSPA1A, HSPB8, HTATIP2, HYAL1, IFI27, IGSF3, IL17RB, IMPA2, INHBA, KANK1, KAZN, KBTBD11,
KCNJ15, KCNJ16, KLF6, KRAS, KRT14, KRT5, KRT6A, KRT6B, LBP, LSM5, LYPD3, LYZ, MAP7, MEF2C, MELK, MET, MFAP3L, MGLL, MPZL2, NFE2L1, NINJ2, NNMT, NPY1R, NUDT9, OXA1L,
P3H2, PAPSS2, PCCB, PDZK1, PELI1, PGAP3, PGRMC2, PIGP, PIP4K2C, PLEKHA5, PLIN2, PLK2, PLXND1, POSTN, PPARGC1A, PPFIBP2, PPP1R16B, PPP1R3C, PRKD3, PRMT5, PROM1, PRPS2, PSCA, PSMA7, PTK2,
PTPRK, PUDP, PWP1, PXDC1, PXMP2, RAPGEF5, REEP5, RET, RFTN1, RGCC, RGS1, RGS13, RGS4, RNF128, RNPS1, RPS4Y1, RRAGC, RUFY3, RUNX1, RXYLT1, S100A10, S100A11, S100A4, S100A8, SCRG1,
SDC4, SERPINB1, SERPINB5, SERPING1, SFXN3, SGK1, SLC17A3, SLC19A2, SLC1A1, SLC22A5, SLC2A1, SLC31A2, SLC3A1, SLURP1, SMC1A, SMPDL3A, SNCA, SORBS3, SOX9, SPINT1, SPRR1A, SPRR1B, STX7, SYNGR2, TACSTD2,
TAGLN, TCTA, THBD, TIMP1, TM4SF1, TMSB15A, TNFSF10, TOB1, TPD52L1, TPPP3, TSPAN12, TSPO, TSPYL5, TUFT1, TXNDC9, UBE2G2, VAT1, VCAM1, VSIG4, WEE1, WIPI1, XPNPEP1, YTHDF1

Down-regulated or lower (245):
ABCG2, ACP6, ADAM9, AGAP1, AGR2, AIDA, AKR7A2, ALDH1A2, ALDH3A2, AP1S2, ARHGAP6, ARID4B, ASS1, BAG2, BCHE, BST2, BTG2, CALD1, CAMK2N1, CAPZB, CASP1, CASP10, CCL20, CCL5, CCNB1,
CDA, CDC42SE1, CDKN2C, CEMIP, CERK, CFB, CFI, CHL1, CITED1, CKS2, CLEC7A, CLGN, CNOT4, CNTNAP2, COL1A2, COL4A5, COL4A6, COL5A2, COLEC12, CRYBG3, CSAD, CSRP1, CTNNA2, CTNNB1, CTSK,
CTSZ, CUL4B, CX3CR1, CXCL1, CXCL13, CXCL3, CXCL5, CXCL8, DEFA5, DEFA6, DHRS2, DHRS3, DHRS9, DIRAS3, DNAJC12, DPYD, DUSP5, EDNRA, EHF, EIF4G3, EIF5A, ELOVL5, ENC1, ENPP2, ESR1,
EYA2, F3, FIS1, FOXF2, FYB1, FZD3, G6PD, GALNT10, GASK1B, GCLC, GPM6B, GREB1, GRIA2, HDAC4, HMGN2, HNRNPH1, HOXA11, HOXB6, HPSE, ID1, ID4, IFI16, IGF2BP3, IL7R, ISLR,
ITFG1, ITGA4, ITGAM, KIFAP3, LAPTM4B, LCN2, LEF1, LGALS3BP, LRIG1, LTBP1, LTF, LYN, LYPD1, LYST, MAGEA12, MAGEA3, MAGEA6, MANSC1, MATN2, MDK, MEIS2, MEX3D, MLPH, MMD, MMP12,
MMP7, MOCOS, MPPED2, MTA1, MUC16, NAMPT, NAT1, NBL1, NCAM1, NDP, NEFH, NELL2, NKX3-1, NLGN4X, NQO1, NR1D2, NR2F1, NTS, NUP155, NVL, NXN, OGN, OLFM4, OPHN1, OSR2,
PAGE4, PAK1, PBK, PBX1, PCSK1, PDHX, PDIA4, PEG10, PEG3, PIGB, PIK3R1, PJA1, PLA2G2A, PLAAT4, PLAC8, PLCL2, PPBP, PPIC, PPP3CB, PRAME, PRKAR2B, PRKCA, PSAT1, PSIP1, PSMD10,
PTCH1, PTPN4, PTX3, RAB23, REG1A, REG1B, REG3A, RESF1, RNF144A, RNF167, RNF187, RNPEP, ROBO1, RPS6KA5, RTN3, S100A12, SCD5, SCG5, SCGB1A1, SCGB1D2, SELENOP, SEMA3C, SERPINE2, SFRP1, SFRP4,
SLC30A5, SLC5A6, SLC7A11, SLPI, SNAP25, SNX7, SORD, SORL1, SOX17, SPOCK2, SPON2, SRC, SRPK2, SRSF6, STEAP1, STON1, STX18, STX8, SVIL, SYT1, TBX3, TCAF1, TCEAL2, TGM2, TMC5,
TMEM106B, TMEM158, TMEM255A, TMEM35A, TNFRSF21, TRIB2, TRIB3, TRIM16, TSEN2, TXNIP, USP48, VAMP7, VTCN1, WNT5A, WT1, YAP1, ZBTB38, ZFPM2, ZNF117, ZSCAN31
